A549 ANACARDIC ACID 10NM 24H
Homo sapiens, Enrichr library Sciplex Drug Perturbation Signatures 2025

Set type: genes differentially expressed after treatment with a drug or compound
Resource: https://jaspar.elixir.no/

Up-regulated or higher (499):
AAGAB AARS1 ACIN1 ACLY ACTN4 ACTR2 ADAR ADD1 ADD2 AFG2A AGFG1 AGO3 AHNAK AHNAK2 AK1 AKAP9 AKR1B10 AKR1C1 AKR1C2 AKR1C3 ALDH1A1 AMOTL1 ANXA4 AP1M2 AP1S3
APBB2 APPBP2 ARB2A ARHGAP35 ARID1B ASAH1 ASPH ASXL2 ATAD2 ATAD5 ATG7 ATP11C ATP2B1 ATP5F1E AURKB B4GALT5 BASP1 BAZ1A BAZ2B BBX BDP1 BICD1 BLCAP BMPR2 BTAF1
BTRC CAB39 CACNA2D1 CALM1 CALR CAMK2D CAND1 CAP1 CAPZA1 CASK CAVIN1 CCDC18 CCDC47 CCDC82 CCDC88A CCT2 CCT3 CD151 CD81 CDH4 CDK5RAP2 CENPE CENPK CENPP CEP126
CEP250 CFAP44 CFLAR CHD1 CHML CKAP4 CLU CNOT1 CNTRL COASY COP1 COPA COQ8B CORO1B COX5B COX7B CREBBP CSTF3 CUTA CYBA DAG1 DAND5 DBF4B DCAF10 DCDC2
DCP2 DDB2 DDRGK1 DDX56 DIAPH1 DIS3L2 DNAAF5 DNAJC2 DNAJC3 DNAJC5 DNMBP DOCK1 DOCK10 DPYSL2 DSPP DST DTL ECD ECT2 EEF2 EFR3A EGFR EGLN1 EIF3H EIF3I
EIF4G1 EIF4G3 EIF5AL1 ELOF1 ENO1 ENOSF1 EPAS1 ERC2 ERGIC2 ESF1 ETF1 EXOSC5 EZH2 FADS2 FBXO16 FBXO17 FBXW11 FERMT2 FLNA FLNB FMN1 FOXM1 FTL FTO FUBP1
FXR1 FXYD5 G3BP1 GABRB3 GALNT10 GAPDH GCLM GLB1 GLG1 GNG12 GNL3L GOLGA3 GPC1 GPC6 GPHN GPX2 GRB2 GRIPAP1 GSK3A GSTP1 GTF2F1 GTF2I H2AZ1 H3-3B HACD3
HADHA HELLS HEXB HGD HMGN3 HNRNPA2B1 HNRNPA3 HSP90AA1 HSP90AB1 HSP90B1 HSPA4 HSPA5 HSPA9 HSPD1 IBTK IDE IGF1R IGF2BP1 IL17RA IMMP2L IQGAP2 IRAK1 IRF2BP2 ITPR2 ITSN2
JUP KCNH8 KCNQ5 KDELR1 KDM2A KIF18A KIF5B KMT2A KPNA2 KPNB1 KRT18 KRT7 KRT8 KRT81 KTN1 KYNU LARP1 LBR LDAH LDLR LGR4 LIMD1 LMTK2 LRIF1 LRRC58
LRRC8A LRRFIP1 MAGT1 MAN2A1 MAP1B MAP2K2 MAP2K5 MAP3K1 MAPK1IP1L MARCHF6 MCCC2 MCM8 MED13L MED29 MESD MGST1 MICU1 MINDY3 MKI67 MLEC MMS22L MRPL40 MTDH MUSK MYCBP2
MYEOV MYL12B MYO1B NAB1 NAT8 NCAPG2 NCOA2 NDUFAF3 NDUFB9 NDUFS1 NEDD4L NEDD9 NIPA1 NIPBL NONO NOSIP NOTCH3 NPM1 NQO1 NR2F6 NRCAM NT5C3A NT5DC1 NTMT1 NUBP2
NUCKS1 NUMA1 NUP107 NUP214 NUP62 NUSAP1 ODF2 OGA OXNAD1 PARD6B PARP1 PBX1 PCDHB16 PCNA PDE3A PDE4B PDIA6 PDSS1 PFKP PGRMC2 PHF14 PHIP PIK3R4 PKM PKN1
PLCE1 PLIN4 POGZ POLA1 POLE2 POLR2L POM121C POTEF PPIG PPP1CA PPP1R15B PPP2R5C PPP6R3 PRC1 PRDX4 PRDX5 PRELID1 PRELID2 PRIM2 PRKCSH PRKDC PRMT1 PRNP PRR14L PRRC2B
PRRC2C PSENEN PSMB5 PSMD12 PTOV1 PTPRA PUM1 PXDN PYGB QTMAN RAB10 RAB18 RABGGTB RAD51B RAN RARB RBFOX3 RBL1 RBM26 REXO2 RHOA RIC1 RNASE1 RNASE12 RNF121
RNF168 RNF213 ROCK1 RPL10A RPL27A RPL31 RPL37A RPL6 RPL7A RPLP1 RPLP2 RPS11 RPS16 RPS27 RPS27L RPS3A RPS5 RPS6 RPSA RRBP1 RREB1 RSRC2 S100A10 S100A4 SAMD1
SANBR SATB2 SBNO1 SCARB1 SDHB SEC31A SEC63 SELENOI SEMA3C SERPINA2 SF3B2 SFTPA2 SH3PXD2B SHC1 SIGMAR1 SKIC3 SLC1A5 SLC25A11 SLC25A5 SLC30A5 SLC3A2 SLC44A1 SMARCC2 SMC4 SMG6
SNAP25 SNF8 SNRPA SON SPATS2 SPPL2A SPPL3 SPTBN1 SQSTM1 SRRM2 SSB SSBP3 SSR4 ST6GAL2 STIL STK17A STOM SYNE1 TAF12 TANC1 TANGO6 TAOK1 TBC1D5 TCF3 TEAD1
TENM3 THRAP3 TIA1 TIMELESS TIMM23 TJP1 TKT TM4SF1 TM4SF20 TMBIM6 TMEM33 TMEM43 TMPO TMX4 TNPO3 TOP2A TP53 TPI1 TPM3 TPR TRAM1 TRAP1 TRAPPC9 TRIM28 TRIM33
TSG101 TTBK2 TTC17 TTF2 TTLL10 TULP4 UBAC2 UBB UBE2E3 UBE2M UBL4A UBR4 UBTF UGDH UNKL UPF3B UQCRC1 USP37 USP39 USP54 UTP20 VANGL1 VCAN VPS13B VPS72
WDHD1 WDR62 WDR72 WNK1 WNT7B WWOX XIAP XPO4 XRCC3 XRCC6 YME1L1 YWHAB YY1 ZBTB41 ZBTB44 ZC3H4 ZFAND3 ZFR ZHX2 ZHX3 ZNF217 ZNF566 ZNF629 ZNRF3

Down-regulated or lower (500):
CALD1, ANP32A, MYO1E, RBM33, SNRPA1, SH3RF2, AKR1B1, PHGDH, SEPTIN7, RNASE3, PPCDC, SAMD4A, PNISR, TM4SF4, PHACTR4, CDK19, ARIH1, IDI1, TNRC6B, RC3H2, NEDD4, NFX1, HSD17B14, IGFBP4, GALNT15,
NOP58, TRERF1, PTP4A1, TPRG1, ATP2A2, ARMH3, JADE1, BMERB1, CORO1C, COMMD1, NCKAP1, TESC, INTS2, VDAC2, NFAT5, MAST2, ACTG1, HDAC2, INPP4B, PTBP3, AHCYL2, GBE1, TRA2A, SMARCC1, ANKRD44,
PLA2R1, TCF7L2, LPGAT1, SLC6A6, SETBP1, IGSF11, ARHGEF28, CDC73, DOCK5, SSH1, TMPRSS4, EXOC6B, GOLGA4, SCAF11, ABCC4, TRAPPC12, UBE3C, PEAK1, CIZ1, MLPH, LIMCH1, H2AZ2, MPG, RAB6A, SHANK2,
ANKRD33B, CACNA1D, STXBP3, GPR39, ZSWIM7, ARL17B, FAF2, SESTD1, TBC1D8, SIPA1L3, E2F6, ERRFI1, VPS35, PAQR5, SINHCAF, TASOR, MED13, PTPRM, ARHGAP26, ST3GAL3, MRTO4, ANKIB1, ZFP36L2, THSD4, MED12,
CRLF3, KMT2C, AHCYL1, RNF149, EIF4E2, UBE2N, PCSK5, EXOC6, KANK1, WRN, FBXW7, NLK, ANKRD11, GIGYF2, ARHGAP12, UTRN, CLIP2, BCL2L1, EFTUD2, WDR26, GPCPD1, PLD3, WDR59, RCOR1, FCGBP,
INO80, MAPK10, PRMT7, RAB2A, CLASP1, PAFAH1B2, CTSD, RBM6, NBEAL1, ABCC1, GPRC5A, FOXP1, EXT1, APP, EFNA5, ZBTB38, MFHAS1, P4HB, ITFG2, PDK4, SMAD3, PPP1R13B, RELB, QSER1, TASOR2,
ELF2, PKD1L2, CEBPZOS, SBF2, MTHFD1L, MAP4, ETNK1, ANAPC1, PLCB1, TOP1, CLMN, RABGAP1, HOMER2, HERC2, GRAMD1A, PCNX1, AREG, UBE2Q2, KCMF1, BRAF, AGAP1, SDCCAG8, PAWR, HSPG2, UBE2R2,
WDR20, LRMDA, ABTB2, ADAM10, HKDC1, FN1, MAPK8, HNRNPC, RPL11, EEF2K, MYO1D, TMEM53, PTGES2, ARHGAP5, FBXL17, LOC112694756, NDRG3, ATXN3, THADA, RAB3B, LIMS1, DOCK9, FILIP1, PDE10A, LETMD1,
USP53, INO80D, GNB1, RAPGEF1, ACTR3, B4GALT1, RNF103-CHMP3, PLAUR, SYAP1, SETD5, CMSS1, PICALM, MROH1, UBAP1, NCOA3, PDZD8, BCL11B, MPRIP, ARHGEF3, NRP1, PPP1R9A, CYP4F3, CLYBL, PUM2, RPS20,
RPS19, FRMD3, PITPNA, WAC, TAF15, ABR, CYRIB, ACSL4, GCLC, HLCS, HIF1A, SPIDR, PALLD, PTPRJ, ADGRE5, UBE2Z, UBE3A, DUSP16, DHX29, COL4A5, LUC7L, HIBADH, JMJD1C, IL18, ZFHX3,
NACA, ZMAT4, RPL15, STX8, CYP20A1, BCAS3, ZBTB20, IKBIP, PPP2CB, PLEKHA5, CST1, ITGA3, TBCA, CCNK, RNF111, USP45, SRPK2, ELMO1, USP32, FCHSD2, TRIO, KDM5B, SLC2A3, ARID2, LAMB1,
SRSF4, GMPS, UBE2O, RNF216, GSR, DCAF1, CDHR3, NUFIP2, SLC71A2, ATAD1, EHBP1, PDE7A, NPAS2, CCNY, RORA, TFB2M, ZCCHC7, PCYOX1, SYNGR2, SOS2, LMBR1, MCU, DHTKD1, ASAP1, PHLPP2,
OSBPL10, HGSNAT, YIPF4, TMED10, ANKMY1, REPS1, SEPTIN6, TSPAN14, PDIA3, TMTC2, TTC7A, PTGR1, LPP, STAT3, SLC25A43, ZC3HAV1, PRDM4, NEO1, MYO10, ARIH2, HNRNPUL1, FBXW8, RSRC1, TNRC18, DCAKD,
SEPTIN9, NUDT19, LRCH1, NCOR1, PLEKHH2, PCMT1, ZNF280D, ASPHD1, PITPNM2, LMNA, ITGB5, UBE2E2, MTFMT, PSME4, R3HDM2, ZSWIM6, EIF2S1, TFPI, COX5A, TACC2, UBASH3B, CMIP, RPL23A, PIK3CB, SCAMP1,
SMG1, RPL13A, SLC39A11, IGFBP3, SMCHD1, LANCL1, CUX1, FER, ATOSA, KIAA1958, ACACB, LEO1, BICDL1, PDLIM5, HOOK3, FAM222B, ATP1B3, GATAD2B, ZBTB4, METTL6, BAX, TAPBP, KDM5A, ZNF644, ABTB3,
FMNL2, MUC5AC, DNAAF9, ARHGAP18, NETO2, RNF217, NSD2, DENND5B, ATRN, ABCC3, DDX17, RPS6KB1, DAPK1, GLIS3, ADD3, PTMS, TRUB2, NPLOC4, KANSL1, RHPN2, TNS3, ZNF609, NRG1, UBE2D3, EXOC4,
VMP1, LEPROT, EPHA2, GOLGB1, FGD6, TENT2, TRIP12, NTN4, MGLL, CNTN1, P4HA1, SLC25A21, CUL1, FPGS, EPS8, FRY, OXSR1, NDUFAF6, EPHX1, ZMYM2, RAD9A, TBL1X, TPT1, ARID4B, ZKSCAN1,
FOXK1, RASSF8, AVL9, AAK1, CA12, OPHN1, ERICH1, RICTOR, CLASP2, AVPI1, RPAP2, ZNF207, UBE2D2, ABL1, TXNRD1, BTBD9, AKAP12, MUC5B, PIP5K1A, SYNE2, WWTR1, NBAS, ANKFY1, PNKD, CCAR1,
CP, CEP112, SLC23A1, ELP4, TBL1XR1, RANBP10, CST3, PHC3, RNF19A, GGNBP2, MRTFA, SUZ12, TMEM165, MYOF, RPS8, YWHAQ, FAM107B, PDE8A, CHPT1, RERE, ZMYM4, MDM2, PTER, UBE4A, SEC24B,
CRIM1, ACYP2, GOLGA2, FBXO11, GMDS, SSH2, RGS3, VPS8, FGG, MOSMO, PIK3C2B, ANKRD17, CDR2, CAMK1D, SH3D19, FDFT1, LLGL2, ZFAND6, VPS13C, BIRC6, NGLY1, PYGL, LARGE1, SEC23IP, PPRC1
